Gene set: GLRX
Organism: Homo sapiens
Source: Harmonizome dataset LINCS L1000 CMAP CRISPR Knockout Consensus Signatures
Set type: gene perturbation
Association: gene-gene associations by differential expression of gene A following perturbation of gene B
Measurement: gene expression by L1000 assay
glutaredoxin (thioltransferase). This gene encodes a member of the glutaredoxin family. The encoded protein is a cytoplasmic enzyme catalyzing the reversible reduction of glutathione-protein mixed disulfides. This enzyme highly contributes to the antioxidant defense system. It is crucial for several signalling pathways by controlling the S-glutathionylation status of signalling mediators. It is involved in beta-amyloid toxicity and Alzheimer's disease. Multiple alternatively spliced transcript variants encoding the same protein have been identified. [provided by RefSeq, Aug 2011] (NCBI Entrez Gene Database, 2745)
Link: https://ncbi.nlm.nih.gov/gene/2745

Increased expression (248):
ENPP2, NIBAN1, MAGEA3, HSPA1A, CDH1, GPNMB, HSPA2, MAGEA12, WEE1, TOX, IFI27, CXCL13, TARBP1, NDFIP1, NLRP2, RGS1, ACP5, XCL1, CDH3, CHI3L1, WFDC2, LY96, HNMT, SELENOP, GLIPR1,
EXT1, CXCL10, RAD23B, ITGAV, MAGEA4, CAV1, AIM2, MDFIC, SLC38A1, RND3, SCG5, KDM3A, MET, KRT14, SDCBP, IARS2, IFIT1, GPR183, DNAJA3, ERGIC2, GZMB, PLIN2, LAPTM4B, EREG, ESR1,
PGAP3, FOSB, SOX17, P2RY14, GIMAP6, TUBB2B, ZBTB10, SPON2, ADRB2, EOGT, PDLIM4, CREBL2, LITAF, GOLT1B, CCN3, CLIC2, MYBL1, INSL3, TWIST1, CFI, CD200, C2CD5, ADGRE1, BMP7, ST6GALNAC2,
EGFL6, HSPB1, RESF1, TGFBI, YWHAE, PEA15, MCL1, TAGLN2, TES, RAI14, CXCL11, HBD, NES, GPR143, ENO2, MYOF, RAB38, MLLT3, LGR5, RIPOR2, LYPLA1, TDO2, KRT13, DCPH1, GBP1,
MKNK1, IL6R, APMAP, SNX10, CAVIN3, TYRP1, PTPRO, SAMSN1, RLN1, RELB, GGH, SEMA4C, SLC2A1, TOGARAM1, TMX1, TRMT1L, SERPINI1, FIS1, TPST2, PHLDA1, PENK, NETO2, HOXA5, MSL1, IFITM1,
LRIG1, MVP, ADAT1, ROBO1, MMP12, ZNF395, IFITM3, HSPH1, CPB1, CCDC91, TXNDC9, GADD45A, CTSB, PON1, TRAF3IP2, TRAF5, APOLD1, C1orf54, OXTR, ARPC1B, ADGRE5, SDC4, TMEM176B, OSTM1, MBNL2,
HCLS1, ALAS2, LSP1, GRIA2, RAPGEF2, DLK1, SERINC3, DPY19L4, ITGB2, CTSK, GEM, SRD5A1, BCL2, FZD6, ZIC1, SCARB2, CYP7B1, GRB7, ETNK1, TOP1, UCP2, RUBCNL, TMEFF1, PWP1, FOSL2,
BCL2A1, ENOPH1, PSAP, SLC5A6, ZNF267, GPR171, ZFP36, RSAD2, ATN1, KCNJ2, TMEM158, KRT15, SYT11, MRPS28, GSAP, MAL, UQCC1, GIMAP4, MAGEA10, SERPIND1, DUT, LRRC2, NAV2, SLC2A10, SLC7A5,
LYN, ACKR3, VEGFA, RCAN1, MBL2, CLGN, ORAI3, EMX2, ZNF43, GBA1LP, GCH1, TXK, DNAI7, ENPP4, SLC38A4, MCUB, EFNB2, ARF6, BIK, ATP2B4, SELPLG, RAD54B, LAMP3, ELF1, PLOD2,
TAC1, STK38L, PPBP, TRAK2, SIAH2, LY75, GINS1, REV3L, TNC, H2BC21, STAT6, PUS7, F9, TSC22D1, TNFRSF12A, IFIT2, RFTN1, TRIM58, TLK2, SELL, LAMC1, PLCB4, PTHLH

Decreased expression (248):
AGR2, NFATC3, TCN1, CRISP3, S100P, IGFBP5, GSTM3, TFF1, HOXC6, SOX9, CFD, RARRES1, TPSAB1, GLRX, TRPM4, LCN2, AEBP1, TSPAN8, GMDS, RAB4A, PPP3CA, NR2F1, MYH11, GNA11, AKR1C1,
CAST, PCDH9, SLC44A4, MAP7, BASP1, AKR1C2, SLPI, BAG3, JPT1, COL10A1, FOXC1, NHERF1, CCL2, KLK11, OLFM1, MGLL, RAB25, PDE9A, KRT19, AKR1C3, CCN2, NR2F2, APOD, ACTA2, LAMP5,
SIM2, MUC5B, DMTF1, ASRGL1, AKAP12, S100A9, PDZK1IP1, THBS4, TESC, NKX3-1, IGLL1, FASN, FXYD2, GLUL, CAMP, CPS1, RPS6KA2, DMBT1, DCXR, INHBA, NEAT1, CRIP2, RASAL1, TFF3, ZMAT3,
ADCY9, COMP, TSPAN7, PAX5, YBX3, NUSAP1, SLC24A3, GCNT3, AMDHD2, AKAP8L, CANX, SPINK1, ENC1, NDRG1, MSMB, RHOBTB3, TSPAN1, CYFIP2, LTF, HLA-DRA, GRAMD1B, DKK1, GSTA1, AKR1B10, TMSB15A,
FLRT3, MZB1, SLC4A4, AZU1, CUX1, GRK2, SLC7A11, TBL1XR1, HS3ST1, COL6A3, SLC16A6, DGAT1, CXCL8, VAV3, RFNG, REG1A, MAPT, SCGB2A2, CRLF1, RFC2, COL5A2, CACNA1D, HLA-DMB, GPRC5C, ATP5PD,
NRGN, KIF20A, SLC6A14, TSPO, MFAP3L, MGP, DHCR7, TIMM9, RAP1GAP, PID1, CDH11, CDK5RAP3, NID2, BICC1, SMARCD3, APOA4, BGN, GNB2, PLXNB1, CILP, IKZF1, NUP85, PILRB, NNMT, CD79A,
TMC5, LIMCH1, EIF2S3, LRCH4, CARHSP1, FAM168B, SERPINB2, MTUS1, MARCKSL1, VNN1, TAGLN, RFC5, HES1, JUP, C7, RAB40B, CGA, CCDC92, LIPG, ACAT2, PRKCZ, MACROH2A1, NPRL2, NQO2, TOP6BL,
MUC1, ARHGAP29, PMP22, SLC27A2, ELANE, MALL, DEFA4, PUM1, PCP4, PAX6, TBC1D9B, PRKAG2, PFKL, CYBA, CSGALNACT1, GGTLC1, DDX42, PDZK1, SCD, SLC31A2, DGKD, SERPINE2, MXRA7, PDLIM3, IL17RB,
EPHB6, CRTC3, MXD4, CASP2, GRB14, ACLY, CORO2A, RBBP4, GREM1, TRIM9, ITM2A, UQCRH, STK39, STT3A, CRELD2, ACO2, ELN, PGD, RNASE3, SLC25A5, MLPH, UQCRQ, FABP4, COL5A1, GOLM1,
SKIC8, BLNK, CXCL14, NKTR, P2RX5, HOXC10, ITM2C, PPP1CA, ATP5MC3, SLC25A1, HS3ST2, SFRP4, P4HB, G0S2, DLX2, AP3S1, NTS, IL18, FDXR, WWC1, ZBTB16, ZDHHC11, ZW10
